CPC006 HA1E 24H-e933505-88.8
Homo sapiens, Enrichr library LINCS L1000 Chem Pert

Set type: genes differentially expressed after treatment with a drug or compound
Resource: https://clue.io/

Up-regulated or higher (23):
CUL9, TG, IGHM, ALDH3A2, RPS6KB1, ZNF335, CYP2E1, HTR2C, BTBD7, PGAM1, IGHA1, MPP3, ITGB4, ADCK2, PCNA, GJB3, APOBEC3A, FAM182B, CYP1A2, ANXA11, FZD9, CDKN1B, RPAIN

Down-regulated or lower (16):
- ADM (adrenomedullin)
- BEND5 (BEN domain containing 5)
- CACNB1 (calcium voltage-gated channel auxiliary subunit beta 1)
- CAPN1 (calpain 1)
- CDC5L (cell division cycle 5 like)
- CPS1 (carbamoyl-phosphate synthase 1)
- CPS1-IT1 (CPS1 intronic transcript 1)
- CYP2A7 (cytochrome P450 family 2 subfamily A member 7)
- EI24 (EI24 autophagy associated transmembrane protein)
- GFUS (GDP-L-fucose synthase)
- H2BC8 (H2B clustered histone 8)
- NET1 (neuroepithelial cell transforming 1)
- PLXNA1 (plexin A1)
- RGS5 (regulator of G protein signaling 5)
- RPL18 (ribosomal protein L18)
- TP53BP2 (tumor protein p53 binding protein 2)
